# Diazepam-710 mg/kg in CMC-Rat-Kidney-5d

Organism: Rattus norvegicus
Source: Enrichr library DrugMatrix
Set type: genes differentially expressed in rat or human cells and tissues after a compound
Resource: https://ntp.niehs.nih.gov/drugmatrix/

Up-regulated or higher (319):
Dcxr Perp Sdf2l1 S100a16 Etnk1 Tnfrsf12a Ubl4a Epcam Srsf5 Chmp5 Bola3 Tmem176a Kgd4 Nqo1 Slc25a45 Tmbim6 Tst Txnip Glod5 Ugdh Prdx1 Mrps12 Acox1 Tnni3 Glyatl2
Rnf181 Dnajb9 Trim28 Nfe2l2 Pnpla2 Uxt Scrn2 Retsat Manba Psma4 Ephx2 Ugt2b7 Uhrf2 Igfbp3 Acsl4 Cnot8 Cops4 Fasn Ppa1 UGT1A6 Eef1b2 Aldh6a1 Akr1b15 Ppp1ca Phb2
Slc40a1 Slc17a5 Srrm2 Atp5mc3 Ndufb11 Gstp1 Clk4 Depp1 Ren Ttc1 Palm2akap2 Atp5f1a Slc13a2 Hddc3 Rps11 Dnajc15 Wdr18 Abcc2 Hcfc1r1 Hspa4 Ces1c Prxl2b Oxa1l Camk2n1 Emc2
Cstb Pebp1 Anapc5 Il33 Srxn1 Etf1 Pold4 Slc66a2 Auh Rpl23 Copg1 Cyp4a8 Grhpr Mrpl53 Mpp1 Glb1 Rpp14 Scp2 Atp5f1d Gsta2 Hmox1 Psmd4 Btg2 Psma1 Uso1
Nit1 Atp1b1 RGD1563521 Acaa1b Cisd1 Decr1 Gars1 Hprt1 Chchd3 Cipc Dnaja2 Tubb4b C18h18orf32 Mrpl10 Fcf1 Glul Adi1 Ppp1cb Slc38a3 Pgam1 Ube2b Bcas2 Rbpms2 Ppcs Prpsap2
Slc25a10 Atp5f1c Atp6v1c1 Tle5 Hacl1 Pbld1 Trappc1 Slc25a33 Eps8 Tbca Rbbp7 Mcrip2 Rhot1 Ndrg1 Pnrc1 Bdh2 Psma6 Psmd3 Selenbp1 Slc48a1 Cmbl Rpsa Ndel1 Mtx2 Rps20
Nop9 Adhfe1 Naxd Gpbp1 Gstt3 Akr7a3 Mrpl42 Gdf15 Ndufs7 RGD1564906 Pmvk Dusp5 Mrpl30 Ak4 Calb1 Dnpep Tmem252 Atf3 Ndufa10l1 Swi5 Adipor2 Ermp1 Slc25a25 Rin2 Tmem256
Arpc1a Plpbp Ctsl Pitrm1 Cops9 Crat Rps3a Ugp2 Uap1l1 Sod1 Usp2 Pxmp2 Abat Ndufa5 Kmt5a Serf2 Tmem126a Sod2 Mrps9 Crym Sdhb Thada Sumf2 Mrps35 Psmd6
Tfrc Wdfy1 Mrps5 Ssr2 D2hgdh Exosc5 Gclc Hspe1 Cyp2c6 G3bp2 Lamp1 Gstt1 LOC120102456 Acaa2 Tnfsf13 Scoc LOC690109 Pacc1 Txn1 Serbp1 Hspa8 Zfp354a Cubn Tsku Ethe1
Ptpn11 Pck1 Gldc Trap1 Mgst1 Ikzf5 Gadd45a Gpx3 Rps17 Ipmk Acadl Ndufb5 Nme4 Pgrmc1 Slc22a18 Adh1c Bsg Mpst Amacr Banf1 Wfdc2 Aadat Fam76a Cln6 Tsc22d1
Cdc50a Defb1 Ndfip1 Abcc4 Ephx1 Hopx Gsr Vmp1 Comt Gda Tmem205 Cox7b Crem Ing4 Adtrp Mcee Per1 Macrod1 Rab5if Dst Mif Emc3 Eif2s2 Prodh2 Ptgr1
Atp5po Cox7a2l Gstm1 Gsta3 Ctsd Mrpl16 Cpq Sat2 Cmpk1 Thnsl2 Nsmaf Msrb1 Lyplal1 Cox5a Ndufa3 Slc22a12 Mrps33 Acsm2 Taldo1 Cul3 Rarres2 Cryab Rhoc Ifrd1 Olfml1 Ubqln1
Ldhb Pdia3 Tagln Pecr Ntmt1 Vps51 Tnfsf12 Eci3 Nipsnap1 Folr1 Crb3 Me1 Mtarc2 Ucp1 Pmpca Acat1 Hmgn1 Arid2

Down-regulated or lower (281):
Zfp36l2, Cbx6, Spp1, Skap2, Nlgn2, Pnrc2, Src, Nek7, Pacsin2, Sub1, Igsf11, Tpcn1, Tff3, Bri3, Ppfia4, Nedd4, Fmo3, Nlrp6, Suclg1, Rps15, Lrp2, Khdc4, Vdac2, Odc1, Eif4g2,
Hadh, C1qbp, Kat2b, Stmn1, Atp6ap2, Pdcd2, Slc7a12, Kcnt1, Nid2, Ldha, Wdr11, Zfp219, Selenop, Sert1, Chpt1, Clcnka, Fxyd2, Ppfibp1, Gsap, Igfbp5, Nme1, Nrep, Acadm, Cyb5a, Proc,
Bola1, Zfp541, Dgkg, Wdr13, Itm2c, Psmd2, Pgcka1, Gclm, Map4k3, Bkgd, Ppp1r1b, Cxcl12, Ptgds, Umod, Kank1, Scnm1, Psme1, Urod, Dusp3, Afg1l, Rps6, Nherf1, Kdelr1, Slc39a8, Mrpl28,
Prkar2a, Xylb, Pklr, Haao, Atp5pb, Ehd1, Rab11a, Churc1, Cx3cl1, Furin, Popdc2, Mat2b, Rfx7, Atp2b1, Mgp, Egf, Nat8f3, Slc6a12, Cycs, Capn15, Mrpl27, Irf2bpl, Tspan3, Anp32a, Nme2,
Ibsp, LOC100910973, Smpd1, Slc25a3, Ggh, Rack1, Gatm, Dio1, Gng13, Mgll, Cltrn, Lrpap1, Cd74, Acy1, Nit2, Ankrd13c, Nudt7, Echdc2, Pccb, Flna, Pttg1ip, Pdcd7, Akr1a1, Uqcrc2, Ip6k1,
Fmc1, Ccn2, Hmgn3, Ivd, Cryz, Fth1, Rac1, Selenof, Lamtor1, Prkra, Vdac3, Samm50, Espn, Atrnl1, Fahd2a, LOC103690178, LOC302085, Prss8, Slc22a1, Slco1a1, C13h1orf116, Slc19a1, Nr0b2, Dusp7, Tacr1,
Fmo1, Dstn, Tgm2, Kmo, Coa5, Thap4, Sypl1, Iah1, Tcp1, Tmlhe, Slc31a2, Sult1c2a, Ctsh, Lactb2, Tns1, Ostf1, Hsd11b2, Sumo3, Mrfap1, Prph, Ankmy2, Ahcy, Mef2a, Inmt, Dars1,
Tfam, Pi4ka, Col4a1, Wls, Tmem50a, Hnrnpk, RGD1561181, Sparc, Ndufb8, Mdh2, Calm2, Pfdn2, Hnmt, Lgals3bp, Hmga2, Bckdk, Pitpnb, Msl2, Aspg, Kcna2, Apcs, Vps25, Kifc1, Mxd4, Septin4,
Slc25a30, Dao, Sae1, Hao2, Abhd14a, Rpl6, Arl2bp, Aspa, Pcolce, Xpo7, Pdzk1ip1, Agxt2, Golga7, Hspa5, Use1, Arl6, Ppp1r1a, Acadvl, Gc, Reck, Rps10, Cela1, Calm3, Sult1a1, Smad5,
Slc4a4, Apoe, G0s2, Irf7, Crtap, Plcg1, RT1-Da, Rhoa, Tmed2, Myh9, Osbpl9, Rab29, Stt3b, Abhd14b, Esd, Hipk1, Tln1, Mogs, Gabarap, Cd63, Ccdc47, Zbtb7a, Pnp, Amfr, Sptbn1,
Ube2j2, Tmed7, Grn, Maf, Fads1, Uty, Idh3g, Uqcrh, Prlr, Mpdu1, Gp2, Slc3a1, Slc38a2, Tceal9, Kctd6, Ddc, Gucy1b2, Spp2, Slc22a2, Fahd1, Rnh1, Acss2, Cpt1a, Cbs, Psmb3,
Hsbp1, Serping1, Lad1, Dpp4, Cndp1, Anpep
